CRCGN009_HEPG2_24H:G04
Homo sapiens, Harmonizome dataset Carcinogenome Chemical Perturbation Carcinogenicity Signatures

mepyramine 4.95 um perturbation at 24 h in HEPG2 (Carcinogenome)

Set type: small molecule perturbation
Association: gene-small molecule perturbation associations by differential expression of gene following small molecule perturbation
Measurement: gene expression by L1000 assay

Increased expression (43):
CIAO3, CBR3, EPHB2, RRS1, MSRA, NUDT9, DIPK1A, STAP2, HERC6, ST3GAL5, PPARG, RPP38, RELB, GSTZ1, HLA-DMA, GPER1, STIMATE, CASP2, HLA-DRA, EVL, SMIM40, MCM3, THAP7, IKBKE, CEMIP2,
SRC, TBXA2R, PRR15L, USP18, ISG20, THAP4, OASL, GRB10, NUBP2, IRS1, POU4F1, RUBCNL, CCL24, TIMM22, RXYLT1, CDX1, BCL2L14, SDF2L1

Decreased expression (46):
- ZNF586 (zinc finger protein 586)
- GNAS (GNAS complex locus)
- DNM1L (dynamin 1L)
- SLC7A5 (solute carrier family 7 member 5)
- IARS2 (isoleucyl-tRNA synthetase 2, mitochondrial)
- PCNA (proliferating cell nuclear antigen)
- PEG10 (paternally expressed 10)
- TP53BP2 (tumor protein p53 binding protein 2)
- PCCB (propionyl-CoA carboxylase subunit beta)
- CCNB2 (cyclin B2)
- CSK (C-terminal Src kinase)
- TLR4 (toll like receptor 4)
- ATP6V1D (ATPase H+ transporting V1 subunit D)
- HMGCS1 (3-hydroxy-3-methylglutaryl-CoA synthase 1)
- ZNF329 (zinc finger protein 329)
- DUSP11 (dual specificity phosphatase 11)
- ZNF134 (zinc finger protein 134)
- ZNF813 (zinc finger protein 813)
- ZNF667 (zinc finger protein 667)
- DUSP10 (dual specificity phosphatase 10)
- OXA1L (OXA1L mitochondrial inner membrane insertase)
- TCTN1 (tectonic family member 1)
- MAP9 (microtubule associated protein 9)
- WASF1 (WASP family member 1)
- SLC44A1 (solute carrier family 44 member 1)
- RPL9 (ribosomal protein L9)
- ARL17B (ARF like GTPase 17B)
- ZNF606 (zinc finger protein 606)
- ZNF669 (zinc finger protein 669)
- CRK (CRK proto-oncogene, adaptor protein)
- DOCK1 (dedicator of cytokinesis 1)
- ZNF587B (zinc finger protein 587B)
- ZNF415 (zinc finger protein 415)
- GTF2H2C (GTF2H2 family member C)
- RNF139 (ring finger protein 139)
- CTSV (cathepsin V)
- ZNF551 (zinc finger protein 551)
- BEX4 (brain expressed X-linked 4)
- ID2 (inhibitor of DNA binding 2)
- ZNF419 (zinc finger protein 419)
- ZNF529 (zinc finger protein 529)
- TRIAP1 (TP53 regulated inhibitor of apoptosis 1)
- ELOVL6 (ELOVL fatty acid elongase 6)
- ZNF211 (zinc finger protein 211)
- LOC122539214 (Zinc finger protein LOC122539214)
- SHOC2 (SHOC2 leucine rich repeat scaffold protein)
